Gene set: CPC007 PC3 24H-vorinostat-10.0
Species: Homo sapiens
Database: Enrichr library LINCS L1000 Chem Pert
Set type: genes differentially expressed after treatment with a drug or compound
Resource: https://clue.io/

Up-regulated or higher (161):
YWHAE, LMF2, TFPI, AMDHD2, CTSS, NFKB2, CRISP1, EMG1, ATP2B1, C1QB, CHERP, HIGD2A, KLHL35, BEST2, DKK3, COL6A3, NPM1, CALU, CA12, ATP5PF, EPB41L1, GOLGA2, ANGPTL2, APIP, EDDM3B,
AKR1C2, PIN1P1, ATXN1, C2CD2L, BBIP1, H2AX, ISYNA1, CXCL5, TOP3A, NRXN3, BCL7C, DR1, BCL7B, ANKRA2, PAGR1, H2AZ2, DST, CYP1B1, BIN3, DNMT3L, CA4, MAP2K2, TMEM97, CDK13, FAM174C,
STUM, RAB3GAP2, FCER1G, KCNJ13, BMP15, NTM, GOLGA1, CHRDL1, FBXO24, SLC2A6, VCAM1, CAMK2B, ATP6V0A2, ANXA2, EDA, DUSP22, ETV2, EI24, ALDH1B1, GSC2, SLC5A6, ADCY9, ADAM17, CLEC4A, CAPRIN1,
GTF2E2, OTOF, AP1S1, PPP6R1, PPP2R5D, MPIG6B, GHR, C1QA, CACNA1D, ZNF816, SEPTIN6, L1CAM, NPAS2, ATP6V0E1, LHFPL6, TCP11L1, ECEL1, AP1G2, CCND1, ADH5, CEP57, ERBB3, RC3H2, APOOL, PROS1,
NEU2, TAF7L, DCTD, APBB2, PGM1, MTMR7, DSTNP2, ATXN2L, CD2AP, FBXL12, TDRD3, ACKR4, ARID1A, ADIPOR1, FAS, HDAC6, WASHC3, ACRV1, GRK6, CXCL3, NCR3, AP1S2, CD6, ACOX1, GYPA,
MAP3K4, ENDOU, CTSB, LAMA3, ADRA2A, ITGBL1, THAP12, TMEM184B, CDK10, EDEM3, FOSL2, CCKBR, RENBP, HIGD1B, MEIS3P1, NEUROG3, MT1G, GNAQ, MTERF3, SMC1A, PRPSAP2, BRCA2, APOE, PSMG1, ELK1,
GADD45A, ZNF814, MRPL33, COPS7B, DPT, ETV5, ARHGAP28, SRCAP, KCTD14, NBR1, ATP5MJ

Down-regulated or lower (190):
CDKN1C, RUVBL1, AARSD1, DBI, P2RY14, DSP, DBP, AMH, HMGCS1, MYBL2, CTAG2, DDX3X, PTP4A2, GPR161, FPGT, POLG2, EBAG9, KDELR2, ADAMTS7, GGCX, COBLL1, BHLHE40, CHD3, ABL2, AURKA,
ACVR1, BICD2, AP1M2, OXCT1, RBM15B, BMP5, ELK4, DCK, COMT, FCAR, CLOCK, AGER, CGA, EXOSC2, DNASE2, DGKA, ASMT, MMP16, NCK2, SMAD3, GRAMD1B, NALF2, PTPN22, MVB12B, ZC2HC1C,
PTGES, TRPV6, LSR, LYSET, UTP25, FTSJ1, BLTP1, NAV2, IL1A, ARHGAP25, ATRX, PGM5, HAX1, LINC00652, BMP7, CAMK2G, COL10A1, NIPSNAP1, ALDH3B1, TPD52L2, GAPDH, ACSBG1, CASP3, COMMD4, FXYD7,
NUDT21, ATP2A3, GLOD4, SNHG32, APC2, EIF1, CTSE, ADGRE3, UBE3C, RFX5, CSPG5, ALG12, DDX43, TMCO1, CTDP1, GPATCH1, ADAMTS9, EHBP1, S100A13, DMAC2L, ARAP2, B3GALT1, ADAT1, ADCY1, ACTR5,
EPHA4, CHD9, EVX1, CD24, CYP1A1, LYRM1, GTF2A2, TRAPPC6A, CD84, DDX18, KNL1, AMD1, CDHR5, ALX3, DDX4, CACNA1G, CCL11, NUP133, CDV3, UBE3B, KLHDC8A, FAM13A, LPCAT4, RITA1, HLA-DMA,
DKK3, LINC01565, DCAF7, METRN, ASGR1, LINC00574, ILK, NIPSNAP2, COA1, VPS72, EIF3M, CALML4, RAB21, CD47, BLCAP, ACTR2, IFT81, AIMP2, CHRNA6, TOP2A, AKT3, YIPF1, ATP6V0B, CD52, FHL1,
CISD1, ACTN4, EED, AASDHPPT, CD207, PPAN, LINC01558, SLC25A46, DUSP4, CD6, SH3BP5, HOMER3, CALML3, BCKDK, HBB, TIMM17B, GABRR2, OGT, CADM4, FEV, TEX264, CENPE, DDOST, AMACR, TSSK2,
H3C8, BIN1, DICER1, HLF, LILRB3, AXIN1, CROCC, HNRNPU, CCL5, ELF4, ZMYM2, AKAP13, DEGS1, EFNA4, NOSIP
